Organism: Homo sapiens
Source: Enrichr library HDSigDB Human 2021
Set type: gene signatures collected for Huntington's disease research
Resource: https://www.hdinhd.org/

Genes (287):
ABCC12, ABCC8, ADAM23, AK4, AK4P3, ALDOC, ANK1, ANKRD33B, ANKRD34A, ANKS1B, ANO3, AQP6, ARHGAP20, ARHGAP26, ARHGAP31, ARHGAP5, ARHGEF33, ARL5A, ARMH4, ATL2, ATP2A2, ATP2A3, ATP2B2, AUTS2, B3GNT5,
BAIAP2, BANP, BCAR1, BDNF, BEAN1, CA7, CA8, CA9, CABP2, CABP7, CACNA1G, CACNA2D2, CACNG2, CALB1, CALM2, CALM3, CAMKK2, CAP2, CCDC63, CCDC92, CCK, CEP126, CEP72, CEP76, CERK,
CHRDL1, CLEC2L, CLMN, CLSTN2, CMYA5, CNTNAP5, COL18A1, COL5A1, CORIN, CPNE9, CREG1, CRHR1, CSDC2, CTTNBP2, CYTH3, DAGLA, DAP, DGKH, DGKZ, DLG2, DLGAP4, DNER, DOC2B, DPP10, DUSP1,
DUSP4, DUSP5, ECE1, EGFL8, EGR4, ELMO1, ELMOD1, EOMES, EPS8L2, ERG28, ERP29, ETV5, FAAP100, FAM107B, FAM117A, FAM131A, FAM174B, FAM220A, FAM220BP, FAM222A, FAM53B, FAM78B, FAR2, FBLN7, FBXL22,
FGF11, FGF7, FNDC5, FOS, FOSL2, FOXP4, GABBR1, GABBR2, GAD1, GAL3ST3, GARNL3, GCNT1, GFOD1, GNAL, GNAO1, GNG13, GPR63, GPRC5B, GPRC5C, GRIA3, GRID2, GRID2IP, GRIK1, GRM4, GSKIP,
HDAC5, HOMER3, HPCAL1, HTR1B, ICMT, ID2, IGFBP6, IL20RB, IL22, INPP4A, INPP5A, INSYN1, IPO5, IRF2BPL, ITPKA, ITPR1, KCNAB1, KCNC3, KCND3, KCNG4, KCNIP1, KCNIP4, KCNJ9, KCNMA1, KCTD12,
KIAA1217, KIF5C, KITLG, KSR2, LARGE1, LDLRAP1, LGR6, LHPP, LHX1, LHX5, LINC02210-CRHR1, LPGAT1, LRP8, LRRN2, MDFI, MFHAS1, MLPH, MPRIP, MT-ND4L, MT-TM, MT-TQ, MTSS1, MUC3A, MUC3B, MYO10,
NAB1, NAB2, NLGN2, NOMO1, NOMO2, NOMO3, NPAS4, NPR1, NPTN, NPTX1, NPTXR, NR4A1, NR4A2, NR4A3, NSG1, NWD2, OPN3, PCDH20, PCDHAC2, PCP2, PCP4, PCSK1, PCSK6, PDE5A, PDE9A,
PER2, PITPNM1, PITPNM3, PKP3, PLCB3, PLEKHD1, PLK5, PLPP6, PLXDC1, POGK, PPP1R16B, PPP1R17, PPP4R4, PPTC7, PRKCG, PRKG1, PRMT8, PSD2, PTPRM, PTPRR, PVALB, RASGRP1, RDH11, REEP2, RGS7BP,
RGS8, RHOBTB2, RMDN3, RNF19B, RORA, RPH3A, RREB1, RYR1, SBK1, SCN1B, SEMA7A, SHANK1, SHANK2, SHISA6, SKOR2, SLC16A11, SLC1A6, SLC20A1, SLC25A29, SLC41A3, SLC5A1, SLC6A17, SLC9A3, SNAP25, SNRK,
SOST, SPAG5, SPRY4, SPTBN2, STAC, STAP2, STK17B, STRIP2, STRN3, SYNDIG1, SYT7, TEX261, TH, TLNRD1, TM6SF1, TMEM151B, TMEM200B, TNC, TRABD2B, TRIB1, TRIM37, TRIM9, TRPC3, TSPAN11, TTLL5,
TUBA8, UBASH3B, UNC13C, WASHC2A, WASHC2C, WIZ, WSB2, XBP1, XK, YWHAH, ZDHHC14, ZNF385C

Set: Genes Down-Regulated In Cerebellum Of 29 Week Old fxSCA7 92Q Mice Vs WT GSE139090
Study: GSE139090
